Gene set: TRPM5 knockdown 96h HEPG2
Species: Homo sapiens
Database: Enrichr library L1000 Kinase and GPCR Perturbations
Set type: genes differentially expressed after knockdown, knockout, mutation or overexpression of the named gene
Resource: https://clue.io/

Up-regulated or higher (300):
STATH ZNF235 LRRC36 LEMD3 NPAP1 OR7E87P IL9R ZNF506 PDE12 GP2 TGM4 BMP3 PPP1R12B VENTX NOL3 NPVF GNB1L PLA2G4A ZBTB22 ULK1 NHLH2 PRDM9 MAP2K5 MLXIP CCDC88C
CCZ1B GPR63 MOCOS PBXIP1 FOXJ3 PDE4DIP VPS11 SPTLC2 ATG12 ANP32A-IT1 FAIM EXOSC2 INHA SRPK1 SETD2 HCRTR2 SH3GLB1 KCNK13 ERI2 EIF4G1 USP8 STK17B METRN KRT8P12 HSPB1
MARCHF2 DNAH6 RYK SH2D3C TTK RPH3A IMPG2 PFKFB2 MAGI2 MOAP1 KATNIP TRAPPC6A NOS1 RABGGTA RASAL2 POU4F3 PSG11 CPT2 SCN8A DDX42 NOCT ILF3 NRIP2 CYP4F2 TET3
QRICH1 MAGEL2 ZMYM1 CROCC TRIP11 MYO7A OGA TOR1A EPB41 P2RX2 SULT1A1 HCG4B PARK7 HS3ST1 DNAJB6 BBS9 MKNK1 XPNPEP3 CCDC57 RNGTT PDE6B LLPH NCDN MPC2 TMEM238L
SLC25A17 RCOR3 CASK RRS1 FUBP1 ITGAM DCAF8 ACSBG2 REST OPRL1 UTF1 GNAT2 DIAPH2-AS1 ELAC2 PAX9 KLKB1 MT3 RAP2B ITCH COG7 PLCB2 MRPL16 TTC13 RNF32 LOC100131825
DLGAP1 NOVA2 PAFAH1B2 HR44 SPTB NAXD CFAP45 IBA57 EPB41L5 NCR1 SMG7 PPP6C ZMAT4 OR7C1 TAF7 DGKA ZNF287 RAB40AL CPQ LMOD1 CEP41 FTO ECI1 PRDM16 GPN2
EWSR1 SLTM NOD1 THG1L OCLM STMN1 PRKAB2 AFG2B ANKRD34C ENTPD7 NKX3-2 KAT5 RIOK3 AGL GTPBP2 EIF4G3 JHY DNM3 USP21 HSPB3 ENPEP SND1-IT1 CYP2E1 CD33 HPRT1
NPIPB3 ODR4 ETFDH GTF3C4 SURF1 HSD3B2 TAS2R16 DMRT1 CDS2 FBXO41 TMCO6 TCF20 ADNP2 TRIM15 CRK HES1 CSNK1G1 GALNT3 PRKY OXCT2 TDRD12 FBXL8 PRRC2B SOX2 LRIG2
RORC STX2 SFSWAP RRAGD BDNF ST20 ACSL6 AVPR1A ONECUT1 ATG5 RAD51B PKD2 HYDIN ADRB3 MATR3 SLC17A4 MRPL9 CRYBG2 CFAP46 CRTC3 PRMT8 MAGEA4 SURF2 ZNF221 SRD5A2
ZNF460 AAMDC GABRB2 TARS2 C2CD3 EPB41L4A NOL10 TCEAL2 POGZ C6 ORC1 SMG6 FAM106A IFT27 FN3K SLC66A3 SCN5A DNAH9 CHAC1 ALDH7A1 THOC6 MB NLGN4X OR7E19P WT1-AS
OAZ3 KLF15 FAM215A RNASE1 TPD52L1 IFNA7 OPLAH PARP1 SNAPC4 XAF1 PRPF3 PCDHGA8 GOLGA1 PRO2964 CYP11A1 CDH12 GUCY1A1 CDK19 ESPN EPB41L4A-DT CCZ1 CTAG2 NKX3-1 CAMSAP1 DELEC1
POLQ DNAH3 KRI1 CHRND CA11 DMXL2 NUSAP1 GPR4 PTTG3P ZNF667 MAGEA11 ZFAND6 PDSS1 BOP1 MTNR1B SLC35E1 NR4A2 DOP1B MYO1F ZNF211 ZNHIT2 ADAMTS6 RBMS2 DENND6B FABP6

Down-regulated or lower (300):
AACS, AAMP, ABCA12, ABI1, ACE, ADAM9, ADAMTS2, AFAP1, ALK, ALKBH1, AMDHD2, AMZ2, ANKZF1, APEX1, APH1B, ASMT, ASTE1, ATG4B, ATP6V1G2, ATXN7L1, BACE2, BCHE, BCORL1, BICDL1, BTBD18,
BTG3, BTK, C1orf50, CACNA1B, CAMK2G, CAPN6, CASKIN2, CCDC51, CCKBR, CCT5, CDC25A, CDH13, CEBPB, CEMIP2, CFAP70, CHCHD2, CHMP7, CHPF, CHRNA6, CIITA, CLCN6, CLP1, COASY, COL17A1, COX17,
COX7A2, CPLANE1, CRHBP, CTNNBIP1, CTSB, CTSC, CYP2F1, CYP2U1, CYSLTR2, DLG1, DPH2, DPYSL2, DR1, DRD2, E4F1, ECE1, EDA, EFHD2, EFS, ELL, EMC1, EMC7, ENOPH1, ENTPD2, EPHA5,
ERP29, EVA1B, FAAP100, FAM174C, FBXO24, FGF17, FMO1, FN3KRP, FOXN2, FZR1, GALNT11, GAMT, GDF15, GIPC1, GJB5, GK2, GOLGA7, GPKOW, GPR137, GPR35, GPT, GPX1, GREB1L, GTF2H4, HERC2P3,
HFE, HOXA3, HSPA8, IFNA1, IGBP1, IMP4, ITSN2, JADE2, JAK3, JAKMIP2, JRK, JTB, KCNK15, KIF13A, KIF16B, L1TD1, LEFTY2, LEPROTL1, LINC01711, LMO1, LMTK2, LRRC14, LSM14B, MAB21L4, MAP2K6,
MAP6D1, MAP7D1, MAPKAPK2, MBIP, MCM3AP, MEAF6, MED4, MED8, MEGF9, METTL2B, MEX3D, MGLL, MNMIP1, MORC1, MPZL1, MRPS11, MT1H, MTERF4, MTMR12, MTMR2, MUS81, MVP, N4BP2L1, NACA4P, NADK,
NAV2, NDE1, NDUFB11, NF2, NIPA2, NKX2-8, NPC2, NPM3, OLIG2, OR12D2, ORC6, OSBPL2, PACS2, PCBP4, PDIA6, PGP, PHKG2, PHOX2A, PIGK, PKD2L1, PLXNA2, POLR3F, POMT2, PPIB, PPIF,
PPM1G, PPP2R2B, PPP2R3C, PRKCD, PRKRIP1, PRODH2, PSKH1, PSMB5, PSMG1, PTCH1, PTPRS, RAMP1, RASGRF1, RBM7, RBP3, RCAN3, RCC1, RCHY1, RCN2, RGS3, RHOBTB2, RNF121, RNF126P1, RNF185, RNH1,
RORB, RPL36A, RPLP0, RPN1, RPS14P3, RPS24, RYBP, SACK1E, SCAP, SDF2, SDF4, SGTA, SHMT1, SHPK, SIDT2, SLC12A3, SLC12A4, SLC16A8, SLC25A15, SLC35F2, SLC35F6, SLC38A1, SLC38A12, SLC38A2, SLC6A6,
SLC9D1, SMG5, SMIM14, SMNDC1, SOX18, SP4, SPHK2, SPON2, SPR, SRPX, SRSF7, SSR4, ST3GAL5, STAT2, STK17A, STX7, SYCP1, SYMPK, SYNC, TBC1D29P, TBX4, TBXT, TCF3, TCN2, TDRD1,
TEX13A, TEX28, TGFBI, TICAM1, TMEM50A, TMEM94, TNC, TNFRSF10B, TNNI3K, TNXB, TOGARAM1, TONSL, TOP3A, TRAF4, TRAPPC12, TRIM9, TRIOBP, TSG101, TUBA1A, TUBA3D, TUBB, TUBG2, UBA3, UBAP1, UFM1,
UIMC1, UNC119, UNKL, UQCRH, URM1, VEGFB, VPS51, WBP4, WDCP, WDR74, WNT8B, WSB2, YES1, ZC3H3, ZCCHC24, ZDHHC24, ZDHHC6, ZFAND3, ZMYND8, ZNF142, ZNF222, ZNF277, ZNF302, ZPR1, ZSCAN12
